Organism: Homo sapiens
Source: Enrichr library LINCS L1000 Chem Pert
Set type: genes differentially expressed after treatment with a drug or compound
Resource: https://clue.io/

Up-regulated or higher (60):
- ACTG1 (actin gamma 1)
- ADCY2 (adenylate cyclase 2)
- ANKRD12 (ankyrin repeat domain 12)
- AP3B1 (adaptor related protein complex 3 subunit beta 1)
- ATG4A (autophagy related 4A cysteine peptidase)
- ATP5MG (ATP synthase membrane subunit g)
- ATRX (ATRX chromatin remodeler)
- BNC2 (basonuclin zinc finger protein 2)
- BSPRY (B-box and SPRY domain containing)
- CASP10 (caspase 10)
- CASP6 (caspase 6)
- CD4 (CD4 molecule)
- CD40 (CD40 molecule)
- CD80 (CD80 molecule)
- CD81 (CD81 molecule)
- CDHR1 (cadherin related family member 1)
- CDK6 (cyclin dependent kinase 6)
- CEP135 (centrosomal protein 135)
- CGGBP1 (CGG triplet repeat binding protein 1)
- CIB2 (calcium and integrin binding family member 2)
- CLN3 (CLN3 lysosomal/endosomal transmembrane protein, battenin)
- CORO1A (coronin 1A)
- CYP2W1 (cytochrome P450 family 2 subfamily W member 1)
- DICER1 (dicer 1, ribonuclease III)
- DTL (denticleless E3 ubiquitin protein ligase adapter)
- DVL1 (dishevelled segment polarity protein 1)
- ECE2 (endothelin converting enzyme 2)
- EP300 (EP300 lysine acetyltransferase)
- EPOR (erythropoietin receptor)
- ERLIN1 (ER lipid raft associated 1)
- FBXL6 (F-box and leucine rich repeat protein 6)
- FBXO11 (F-box protein 11)
- FBXO9 (F-box protein 9)
- FGFR4 (fibroblast growth factor receptor 4)
- FOXJ2 (forkhead box J2)
- GZMK (granzyme K)
- H1-10 (H1.10 linker histone)
- HSP90B1 (heat shock protein 90 beta family member 1)
- HSPH1 (heat shock protein family H (Hsp110) member 1)
- IFT74 (intraflagellar transport 74)
- IGFBP1 (insulin like growth factor binding protein 1)
- IGHM (immunoglobulin heavy constant mu)
- ME2 (malic enzyme 2)
- MELK (maternal embryonic leucine zipper kinase)
- MPC2 (mitochondrial pyruvate carrier 2)
- MPP3 (MAGUK p55 scaffold protein 3)
- MYC (MYC proto-oncogene, bHLH transcription factor)
- MYLK (myosin light chain kinase)
- NREP (neuronal regeneration related protein)
- NTRK2 (neurotrophic receptor tyrosine kinase 2)
- OLFML2B (olfactomedin like 2B)
- PHGDH (phosphoglycerate dehydrogenase)
- PKLR (pyruvate kinase L/R)
- PPWD1 (peptidylprolyl isomerase domain and WD repeat containing 1)
- PTK2B (protein tyrosine kinase 2 beta)
- RITA1 (RBPJ interacting and tubulin associated 1)
- SOX11 (SRY-box transcription factor 11)
- TP53BP1 (tumor protein p53 binding protein 1)
- UBE3B (ubiquitin protein ligase E3B)
- ZNF586 (zinc finger protein 586)

Down-regulated or lower (57):
- AASS (aminoadipate-semialdehyde synthase)
- ABCA5 (ATP binding cassette subfamily A member 5)
- ABCA6 (ATP binding cassette subfamily A member 6)
- ABCG1 (ATP binding cassette subfamily G member 1)
- AGO2 (argonaute RISC catalytic component 2)
- AOX1 (aldehyde oxidase 1)
- APBA1 (amyloid beta precursor protein binding family A member 1)
- ATAD2 (ATPase family AAA domain containing 2)
- BCL2L13 (BCL2 like 13)
- BLVRB (biliverdin reductase B)
- C1orf35 (chromosome 1 open reading frame 35)
- CACNA2D3 (calcium voltage-gated channel auxiliary subunit alpha2delta 3)
- CARMIL1 (capping protein regulator and myosin 1 linker 1)
- CBX3 (chromobox 3)
- CCNB1 (cyclin B1)
- CDC42BPA (CDC42 binding protein kinase alpha)
- CEP76 (centrosomal protein 76)
- CLCN7 (Cl-/H+ antiporter 7)
- COA3 (cytochrome c oxidase assembly factor 3)
- CYBB (cytochrome b-245 beta chain)
- DCAF11 (DDB1 and CUL4 associated factor 11)
- DKK3 (dickkopf Wnt signaling pathway inhibitor 3)
- DUSP1 (dual specificity phosphatase 1)
- ECPAS (Ecm29 proteasome adaptor and scaffold)
- ETF1 (eukaryotic translation termination factor 1)
- FJX1 (four-jointed box kinase 1)
- GNL3L (G protein nucleolar 3 like)
- GORASP2 (golgi reassembly stacking protein 2)
- GPRASP3 (G protein-coupled receptor associated sorting protein family member 3)
- HTR3A (5-hydroxytryptamine receptor 3A)
- IFNA2 (interferon alpha 2)
- INPP5B (inositol polyphosphate-5-phosphatase B)
- JADE2 (jade family PHD finger 2)
- KAT8 (lysine acetyltransferase 8)
- KAZALD1 (Kazal type serine peptidase inhibitor domain 1)
- LDLRAP1 (low density lipoprotein receptor adaptor protein 1)
- NALF2 (NALCN channel auxiliary factor 2)
- NARS1 (asparaginyl-tRNA synthetase 1)
- NR3C1 (nuclear receptor subfamily 3 group C member 1)
- NR3C2 (nuclear receptor subfamily 3 group C member 2)
- PAH (phenylalanine hydroxylase)
- PTPN21 (protein tyrosine phosphatase non-receptor type 21)
- PYY (peptide YY)
- RASA1 (RAS p21 protein activator 1)
- TCF12 (transcription factor 12)
- TGM1 (transglutaminase 1)
- TGM2 (transglutaminase 2)
- TMEM109 (transmembrane protein 109)
- TPI1 (triosephosphate isomerase 1)
- XBP1 (X-box binding protein 1)
- XK (X-linked Kx blood group antigen, Kell and VPS13A binding protein)
- XPNPEP1 (X-prolyl aminopeptidase 1)
- YIF1B (Yip1 interacting factor homolog B, membrane trafficking protein)
- ZWILCH (zwilch kinetochore protein)
- ZWINT (ZW10 interacting kinetochore protein)
- ZXDB (zinc finger X-linked duplicated B)
- ZXDC (ZXD family zinc finger C)

Set: CPC006 MDST8 6H-BRD-K81473043-0.35
